Organism: Homo sapiens
Source: Enrichr library LINCS L1000 Chem Pert
Set type: genes differentially expressed after treatment with a drug or compound
Resource: https://clue.io/

Up-regulated or higher (6):
- BMP3 (bone morphogenetic protein 3)
- COCH (cochlin)
- HNRNPH2 (heterogeneous nuclear ribonucleoprotein H2)
- IDUA (alpha-L-iduronidase)
- NOS3 (nitric oxide synthase 3)
- POU3F2 (POU class 3 homeobox 2)

Down-regulated or lower (9):
OPLAH, VWA7, CLPP, ADSS2, ALX3, ARHGAP28, ATF7IP, CA12, DHRS2

Set: CPC001 PC3 24H-hemado-10.0
